Silenced gene: ZSCAN18
Species: Homo sapiens
Database: CM4AI KOLF21J CRISPRi Gene Perturbation Atlas, Harmonizome

Up-regulated genes (201):
CFI, C1orf146, ALLC, IFNE, ZNF705G, GPR150, FLACC1, TRIM42, ATP6V1H, LTB4R2, GORASP1, LAMP5, CLCA1, OR13C3, CIROP, SLC38A3, RHOXF1, DHH, AGXT2, C9, GBX1, ADGRF4, MYH6, CABP7, USP17L2,
SMIM7, GNAI1, APOA5, RAET1E, CIMIP1, SLC22A16, TAS2R13, CHI3L2, LOC124906892, NAA11, PRELP, H4C14, CALHM4, SYT15, TLX2, GPR35, HDDC2, AKAP8L, C1GALT1C1L, NFILZ, GDPD3, SLC6A20, OR13H1, CELA2A, MIB1,
OR51B5, EPHB3, MFAP5, GC, OR9H1, DNAJC22, SAMD5, SPATA31C2, OSR2, CYP3A43, GALNT5, ERICH3, HLA-DPA1, PPP1R14C, NKX2-5, EFR3A, CASP10, IGFL2, CSNK1E, SPINK8, DNAAF6, RNASE6, CRHBP, THEM5, SLC51B,
ZNF445, SSTR5, AKR1B15, EFCC1, SOX7, EPYC, ST6GALNAC1, DTHD1, ATP13A5, MYH8, PSMB11, YWHAQ, SHKBP1, TREML1, P2RX1, TMCO5A, FABP1, SELENOT, C6orf58, TAS2R46, SMPX, SAG, CBLN3, TAF11L14, STOML3,
GCSAM, DMRTC1B, MAP3K15, OR8D4, MT1H, GATB, ATAD2B, RPL3, FNDC7, ACTL10, SLC35G6, ECM1, THEMIS, C8G, KCNK9, TMEM275, PGR, PRSS41, PRRC1, MMP14, CAPSL, DSC1, ITPKC, GPR33, COXFA4L3,
IL26, FCN1, SMIM5, TMEM52B, SMYD1, DBF4B, SRPK3, KCNJ5, RNF113B, BTNL3, RASL12, ADORA3, SLC14A2, SPINK4, CNOT7, SLC25A30, MIA, MYADML2, SECTM1, MS4A4A, NPPA, BCL2L15, RASL10A, KCNA4, PRR4,
RUMY4, GALNTL5, ARRDC5, FPR1, GORASP2, LGSN, GPR85, PCDHGA2, MRPS18B, CNDP1, C8orf48, COMP, BEST2, UBE3C, SIPA1L3, DUSP8, STAC2, UGT2B15, TNFRSF4, SLBP, MPLKIP, GOLGA8T, CPB1, GPR34, MTMR3,
SSTR3, NANOGNB, H2BC3, GCSAML, SIX4, C22orf42, PTGS2, MYRF, FMR1, PLGLB1, GLRX2, ROPN1, MAU2, TAX1BP3, SIX2, HCRT, SCGN, PARG, CYP26C1, GLUD2, ZEB2, GLYATL3, RPAP2, P2RX6, DYRK1A,
TNFSF15
